Organism: Mus musculus (genes given as human orthologs)
Source: Harmonizome dataset RummaGEO Gene Perturbation Signatures
Set type: gene perturbation
Association: gene-gene perturbation associations by differential expression of genes across RNA-seq samples from NCBI GEO
Measurement: gene expression by RNA-seq

Increased expression (1246):
ABCC3, ABHD17C, ABI2, ABR, ABRACL, ACAP1, ACKR3, ACTA2, ACTB, ACTG1, ACTR3, ACVR1, ACVR1C, ACVR2A, ADAM10, ADAMTS3, ADAMTS7, ADAT2, ADD2, ADGRA3, ADGRE1, ADH5, ADK, ADORA2A, ADSS2,
AFF3, AFF4, AGAP3, AGFG1, AKT1, AKT1S1, AKT2, AKT3, ALDH1A3, ALDH1B1, ALDH1L2, ALX3, AMER2, ANKH, ANKLE2, ANKRD49, ANKRD63, ANP32E, ANTXR2, APEX1, APH1B, APOBEC1, APRT, ARB2A, ARHGAP11A,
ARHGAP19, ARHGAP28, ARHGAP29, ARHGAP42, ARHGDIB, ARHGEF2, ARHGEF37, ARL13B, ARL15, ARL4D, ARMC10, ARPC1B, ARPC2, ARPC3, ARPC5, ARPP21, ARRDC2, ARRDC4, ART5, ASH2L, ASPM, ATAD2, ATG7, ATIC, ATM,
ATP8B1, AURKA, AURKB, B3GALT2, BACH2, BAIAP2, BANF1, BCL11A, BCL11B, BCL6, BCL6B, BCL7A, BCLAF1, BEND3, BHLHE22, BHLHE40, BLM, BMI1, BNIP2, BRAP, BRIP1, BST2, BTG1, BUB1, BUB1B,
BZW2, C11orf96, C1orf198, C1QA, C1QB, C1QC, C21orf91, C4orf54, C6orf62, CADM4, CALCOCO1, CAMK1D, CAMK2B, CAMKV, CAPG, CAPRIN1, CARHSP1, CASP2, CASP3, CASQ1, CAV1, CBFB, CBLB, CBX3, CCAR1,
CCAR2, CCBE1, CCDC71L, CCDC80, CCK, CCN1, CCN2, CCNA2, CCNB1, CCNB2, CCND2, CCNG2, CCSAP, CCT2, CCT3, CCT7, CD101, CD151, CD1D, CD24, CD276, CD34, CD68, CDC20, CDC25A,
CDC25C, CDC40, CDC42EP3, CDC42EP4, CDC42SE1, CDCA3, CDCA4, CDCA5, CDCA7, CDCA8, CDH2, CDK1, CDK17, CDK19, CDK2AP1, CDK4, CDK5R1, CDK5RAP3, CDK6, CDKL5, CDKN1B, CDKN2C, CDON, CEBPZ, CELF1,
CELF2, CELF3, CENPA, CENPE, CENPF, CEP170, CEP44, CEP55, CEP85L, CFL1, CHAF1A, CHAF1B, CHMP7, CHRM1, CHST15, CKAP2, CKAP2L, CLDN20, CLDN3, CLEC4D, CLIC4, CLMP, CLSPN, CLSTN2, CMA1,
CNBP, CNIH3, CNKSR2, CNN3, CNOT11, CNOT2, CNOT6, CNOT8, CNTN2, CNTNAP3, COA7, COMMD3, COPB2, CORO1B, CPA3, CPAP, CPED1, CPLX2, CPNE4, CPNE6, CPSF3, CRIP1, CRIP2, CRLF1, CRMP1,
CRNKL1, CRYAB, CRYM, CSNK1A1, CSNK1E, CSNK2A1, CSRP2, CTCF, CTDSP2, CTNNA1, CTNNBL1, CTSD, CTSS, CTSZ, CTTNBP2, CTXN1, CUEDC2, CXCR4, CYB5R1, CYFIP1, CYRIA, CYTH1, CYTH2, CYTH3, DAB1,
DACT1, DAP3, DAPK1, DAPK2, DARS2, DAZAP1, DAZAP2, DBF4, DBN1, DCAF13, DCX, DDIAS, DDN, DDX21, DDX39B, DDX3X, DDX5, DDX54, DGKD, DHH, DHX15, DHX38, DHX40, DHX9, DIO2,
DIS3, DKC1, DLGAP1, DLGAP5, DLX1, DLX2, DLX5, DMRT2, DMRT3, DMRTA2, DNAL4, DNPEP, DNTTIP2, DOK1, DOK5, DPF1, DPY19L1, DPYSL3, DRAXIN, DRD1, DSN1, DTL, DUSP4, DUSP6, DYNC1I1,
DYNLT2, DYRK2, DYRK3, E2F8, ECHDC2, ECT2, EDEM1, EEF2, EFCAB6, EFNA1, EFNA4, EFNB1, EFNB2, EGFL7, EGR1, EGR3, EIF1B, EIF2A, EIF2AK3, EIF2S3, EIF3B, EIF3D, EIF3L, EIF4A1, EIF4A3,
EIF4B, EIF4EBP2, EIF4H, EIF6, ELF2, ELF4, ELK1, ELMOD1, ELOVL2, EMCN, EMID1, EML1, EMP1, EMX1, EMX2, ENC1, ENOX1, EOMES, EPB41, EPC1, EPC2, EPGN, EPHA3, EPHA4, EPHA5,
EPHX4, EPOP, ERF, ERICH1, ERMN, ETS1, ETV1, ETV5, EVA1A, EVA1B, EXOC1, EXOC2, EXOC6, EXOSC4, EZH2, EZR, FAM107B, FAM110B, FAM124A, FAM162B, FAM168B, FAM174B, FAM76B, FAM81A, FAM89B,
FANCD2, FANCI, FAP, FBL, FBN2, FBXO11, FBXO32, FBXW7, FEM1A, FEM1C, FEN1, FEZF2, FGFR2, FHIP1A, FHIP2A, FILIP1, FKBP5, FLRT2, FLRT3, FMNL2, FOSL2, FOXG1, FOXM1, FOXO6, FOXP1,
FOXRED2, FRAT1, FRAT2, FRMD4A, FRMD4B, FRMD6, FRMD7, FSAF1, FST, FSTL1, G2E3, G3BP1, G6PD, GABRD, GAS1, GAS7, GASK1B, GATAD2B, GCG, GDA, GDF5, GIMAP4, GIPR, GJA3, GJD3,
GLE1, GLI3, GLYR1, GMNN, GNAI3, GNB2, GNG2, GNG7, GNL2, GNL3, GOLM1, GPC2, GPC4, GPIHBP1, GPM6A, GPM6B, GPNMB, GPR12, GPR21, GPR27, GPR45, GPR85, GPR88, GPRIN1, GPS2,
GRAMD4, GRIA2, GRK6, GRP, GSX2, GTF2F1, GTF3C2, GTPBP1, GTPBP10, GUCY1A1, GUCY1B1, H1-0, H1-2, H1-5, H3-3B, H3C13, H6PD, HAUS4, HAUS6, HBE1, HBP1, HBS1L, HBZ, HDAC10, HDAC9,
HDGF, HDIP1, HECA, HECTD3, HECW1, HELB, HELT, HES6, HGF, HILPDA, HIVEP2, HMGB1, HMGB2, HMGN2, HMOX1, HNRNPA0, HNRNPA1, HNRNPAB, HNRNPDL, HNRNPF, HNRNPH2, HNRNPK, HNRNPL, HNRNPLL, HNRNPR,
HNRNPUL1, HOMER1, HOMER3, HP, HP1BP3, HPSE, HS3ST1, HS3ST2, HS6ST2, HSP90AB1, HSPB3, HTATSF1, HTR1F, HTR3A, HUNK, HYCC1, ID2, IER2, IER5, IFNAR2, IGF2BP1, IGF2BP2, IGF2BP3, IGFBP2, IGFBP3,
IGFBP4, IGFBP7, IGFBPL1, IGSF8, IKZF1, IL17RA, ILF3, ING1, INHBA, INHBB, INPP5D, INSM1, INTS15, INTS7, IPO5, IRF2BPL, ISG20L2, ISLR2, ITGB2, ITPK1, ITPR1, ITPRID1, ITPRIPL1, IVNS1ABP, JAK2,
JMJD1C, JMY, JPH1, JPT1, JUNB, KCNE3, KCNF1, KCNG1, KCNH3, KCNIP2, KCNJ2, KCNJ4, KCNMB4, KCNQ4, KCNQ5, KCNV1, KCTD10, KCTD13, KCTD15, KCTD20, KCTD4, KDM1A, KDM2B, KDM3A, KDM4B,
KDM5A, KDM5B, KHDRBS1, KHDRBS3, KIAA0408, KIAA1217, KIF11, KIF15, KIF18A, KIF20A, KIF20B, KIF23, KIF26A, KIF2C, KIF4A, KLF3, KLF5, KLF9, KLHL24, KLHL34, KLHL6, KNL1, KNSTRN, LANCL1, LANCL3,
LAPTM4A, LATS2, LAYN, LDB1, LDB2, LDLRAD4, LGALS3, LHX2, LHX6, LHX8, LIMA1, LIMCH1, LIMD1, LIMD2, LIPG, LIX1, LIX1L, LMNB1, LMO3, LMO4, LMO7, LMOD3, LNX2, LOX, LOXL1,
LPL, LRCH2, LRRC20, LRRC7, LSM14B, LTB4R, LTF, LZTS1, MACO1, MACROD2, MAF1, MAFB, MAP2K6, MAP3K20, MAP3K3, MAP3K7, MAP4K4, MAP4K5, MAPK1IP1L, MAPK8, MAPKAPK2, MARCHF5, MARCKSL1, MARCO, MASP1,
MAT2B, MATR3, MBTD1, MC4R, MCAM, MCL1, MCM7, MCTP1, MDK, MED13, MED13L, MED22, MED4, MEF2C, MEGF9, MEIS2, MEX3A, MEX3B, MFAP2, MFNG, MFSD8, MICAL1, MICAL2, MIMS2, MINDY1,
MIS18BP1, MKI67, MKRN2, MKX, MLIP, MLLT3, MMP11, MMP17, MMP8, MMS22L, MN1, MORN4, MPPED1, MPPED2, MPRIP, MPST, MRC1, MS4A4A, MSN, MSR1, MSRA, MSTN, MTA2, MTCL3, MTMR3,
MTNR1B, MTPN, MYBBP1A, MYC, MYCBP2, MYCL, MYCN, MYO5B, MYOZ1, MYT1L, NAB2, NBEA, NCAPD2, NCAPG, NCAPH, NCF1, NCK2, NCKAP5, NCOA1, NDC80, NDE1, NDRG1, NEB, NEDD4L, NEDD9,
NEK2, NELL2, NETO2, NEUROD2, NEUROD6, NEUROG2, NFE2L3, NFIA, NFIB, NFIL3, NFIX, NFKBIA, NFYA, NFYB, NIBAN2, NIN, NINL, NIP7, NKAIN1, NKAIN2, NKX2-3, NMRAL1, NOL4, NOL8, NONO,
NOP53, NPAS2, NPC2, NPM1, NPR3, NPY, NPY1R, NR2E1, NR2F1, NR3C2, NR4A2, NR4A3, NRAS, NREP, NRGN, NRIP1, NRP1, NRROS, NSG2, NSMCE1, NSMF, NSUN2, NTNG2, NTS, NTSR1,
NUAK1, NUB1, NUCKS1, NUCLEOLIN, NUDT4, NUF2, NUP107, NUP62, NUSAP1, NUTF2, NXPH3, ODC1, OLFML2A, OLFML2B, OSBPL1A, OSBPL8, OTUD1, OTULIN, P2RX5, P4HB, PAK1IP1, PAK2, PAK5, PALM, PALMD,
PALS2, PARN, PARP1, PARS2, PBK, PBX1, PCDH20, PCDH8, PCDHGC3, PCYOX1, PDCL, PDE10A, PDE1A, PDE2A, PDE5A, PDE9A, PDGFC, PDLIM4, PECAM1, PELI1, PES1, PEX5, PGM3, PHACTR1, PHC2,
PHF20, PHF20L1, PHF21B, PIK3IP1, PIK3R1, PIK3R2, PIM1, PIMREG, PKN3, PLEKHF2, PLEKHO1, PLGRKT, PLK2, PLP2, PLPPR5, PLS3, PLSCR3, PLVAP, PLXNA2, PLXNA4, PLXND1, PMAIP1, PMEPA1, PNRC1, PODXL,
POGK, POLE3, POLR1D, POLR2E, POLR3GL, POLR3H, POU3F1, POU3F2, POU3F3, PPIH, PPP1R10, PPP1R14B, PPP1R18, PPP1R1B, PPP2R1B, PPP3CA, PRC1, PRDM8, PRDX5, PRICKLE1, PRKCD, PRKCE, PRKD1, PRKD3, PRKX,
PRNP, PRPF40A, PRSS12, PRSS56, PSMC3IP, PSMD14, PSME3IP1, PSRC1, PTBP1, PTBP2, PTK2, PTK2B, PTMA, PTOV1, PTPRC, PTPRK, PTRH2, PTX3, PUM1, PUM2, QRICH1, QTMAN, RAB3D, RAB7B, RACGAP1,
RAD51D, RAE1, RAF1, RAI14, RALGPS2, RALY, RAP2B, RARB, RASGEF1B, RASGRP1, RASL11B, RASSF2, RBBP4, RBFOX2, RBM15B, RBM22, RBM24, RBM38, RBM7, RBP1, RCBTB1, RCC2, RCOR2, RELL1, REPS2,
RFC5, RFX3, RGL1, RGS6, RGS9BP, RHNO1, RHOBTB3, RHOU, RLBP1, RNF125, RNF141, RNF182, RNMT, RNPS1, ROBO1, ROBO2, RPL22, RPL7, RPRM, RPRML, RPS6KA5, RRAS2, RRM2, RSL1D1, RSPO2,
RSPO3, RTF1, RTN4RL2, RWDD3, RXRG, RYK, S100A8, S100A9, SACK1A, SACK1D, SAP30, SAP30BP, SATB1, SATB2, SBF2, SCUBE1, SDC1, SDCBP, SDE2, SEC14L1, SEC24D, SEC63, SEL1L3, SEMA3A, SEMA3C,
SEMA7A, SEPTIN9, SERINC2, SERPINE3, SERTAD2, SERTAD4, SERTM1, SET, SETBP1, SETD7, SETX, SF3B1, SF3B2, SFRP1, SGO2, SH3BGRL, SH3BP4, SH3RF3, SHB, SHISA2, SHMT1, SHTN1, SIAH1, SIGLEC1, SINHCAF,
SIPA1L1, SKIDA1, SLA, SLAIN1, SLC11A1, SLC16A2, SLC17A7, SLC23A2, SLC25A47, SLC25A51, SLC26A7, SLC29A1, SLC29A3, SLC35F1, SLC43A3, SLC44A1, SLC49A4, SLC67A1, SLCO5A1, SLF1, SLTM, SLU7, SMAD4, SMAD5, SMARCA2,
SMARCB1, SMARCC1, SMARCE1, SMC1A, SMC2, SMC3, SMC4, SMCHD1, SMIM3, SMU1, SNCAIP, SNN, SNRNP40, SNRPA1, SNRPB, SNRPG, SNW1, SNX7, SOCS2, SOCS3, SOX1, SOX11, SOX4, SOX5, SP8,
SP9, SPAG5, SPATS2, SPC25, SPP1, SPSB1, SRL, SSBP2, SSRP1, SSTR2, SSX2IP, ST3GAL1, ST6GAL1, ST6GALNAC5, STAB1, STK24, STK4, STMN1, STX6, SUN2, SUPT16H, SUV39H2, SYBU, SYDE2, SYNCRIP,
SYNE2, SYNPO, SYT4, SYT5, SYT6, TACC3, TADA2A, TADA3, TAF5L, TASOR2, TBC1D14, TBL1XR1, TBL2, TBR1, TBX21, TCP11L2, TDG, TFAP2C, TFB2M, TFDP2, TG, TGFB3, TGFBR1, THBS1, THOC5,
THOP1, THRA, THRAP3, THRSP, THTPA, THUMPD1, TIAM1, TIAM2, TIPARP, TIPIN, TKT, TLE4, TLR8, TMED4, TMEM108, TMEM131L, TMEM158, TMEM168, TMEM37, TMEM74, TMEM86A, TMTC1, TNFAIP2, TNFRSF19, TNPO3,
TOP2A, TOP2B, TOPBP1, TP53, TP53BP2, TP53I11, TP53INP1, TP73, TPM3, TPX2, TRA2B, TRADD, TRAF4, TRAF6, TRIM2, TRIM28, TRMT9B, TRPC4, TSEN2, TSHR, TSHZ3, TSPAN11, TSPAN14, TSPAN5, TSPO,
TTC28, TUBA1A, TUBA1C, TUBB, TUBB3, TUBB6, TUBGCP2, TUT7, TWF1, TWNK, TXNIP, TXNRD1, U2AF1, UBA1, UBA2, UBALD2, UBE2G1, UBE2I, UBE2QL1, UBE2T, UBTF, UBXN1, UFD1, UHRF1, USP22,
USP3, USP43, USP47, UTP14A, UTP25, UTP3, VASH1, VASH2, VAV1, VCAN, VEGFD, VEPH1, VGLL4, VIM, VIPAS39, VIRMA, VKORC1, VMAC, VPS37B, VPS37C, VPS4B, VPS72, VRK1, WAPL, WDR3,
WDR43, WDR47, WNT7A, WNT7B, WWC1, WWTR1, XAB2, XPA, XPO7, XRN2, YPEL1, YRDC, YTHDC1, YTHDF2, ZBTB17, ZBTB18, ZBTB20, ZBTB34, ZBTB35, ZBTB43, ZC4H2, ZCCHC14, ZDHHC23, ZEB2, ZFP28,
ZFP36, ZFP90, ZFTA, ZKSCAN1, ZMAT2, ZNF12, ZNF146, ZNF18, ZNF184, ZNF212, ZNF22, ZNF221, ZNF250, ZNF251, ZNF32, ZNF394, ZNF397, ZNRF2, ZSCAN2, ZSWIM4, ZSWIM6

Decreased expression (1422):
ASB4 FAM199X BDNF FAIM2 HECW2 EVPL LRRC43 IKZF4 STK32B MYORG NKD1 CCDC141 FIGN DENND1B TSNAX NDRG4 DGKB FRMPD3 OTOF CPM SACK1B TDRD1 PTPRN MTMR10 MROH8
KLHL13 LIN28B FAM169A NOL3 PRPH ARMH1 SERPINE2 PHOX2A GHDC FLYWCH1 CADPS PLK3 ANKRD24 GPLD1 LYNX1 HHIP CSDC2 SNX8 NCALD LXN SLC25A34 CDK14 LPCAT4 CASKIN1 KCNIP1
ARHGEF33 ETNK1 ONECUT3 HTR2C TFAP2D HOOK1 ALPL RAPGEF6 KCNJ6 PDGFD NXPH1 EPS8 MCF2 SLITRK3 KCNIP4 SLC32A1 EDIL3 PHYHIPL STX1B ANKRD55 PCBD1 SNX30 NPAS3 ZFHX4 DDC
SCUBE2 ARMCX1 SMAD9 USP29 MAP4K2 ZIC2 PIGK CLGN GRIN3A CHML CDH20 NOVA1 TMIE MCHR1 PKD2L1 TAL1 SLITRK4 DOCK10 PARP8 BCL2 IRX5 TOX2 PITX2 PITX1 KANK1
CHADL CAMTA1 APLP2 SLC22A17 LHFPL5 DNAJC22 KLHL33 GNAZ SCML4 CHRNA6 CACHD1 CORIN HOXB2 ZCCHC18 UBXN10 ALK HIPK2 SYP CDH22 TYRO3 RAB9B DNAJC12 KCNJ12 BARHL1 SMIM10L2A
SLC30A3 ZIC4 N4BP3 APOE INPP4B C1QL4 UBAP1L AMN PHOX2B NCEH1 PLEKHA6 CXXC4 PDE4A ARSJ FLT3 SCAMP1 PCP4 ADCY7 DNMT3A CEND1 TTLL9 PCDH17 SNRPN BBOX1 SH2D5
PACSIN1 GGTA1 CFAP44 FGD5 HSD11B2 SLC6A2 TLE2 RASGRP2 CYGB TRIM29 CCKBR PPP1R3D PLA2G3 ZIC5 SCN1A GALNT10 SLC6A4 LRRN1 HAS2 CNNM2 GRID1 RET PTCH1 NEURL1 TTPA
DRGX RASGEF1C PATJ SPTB SLC9A5 GFRA1 FBXO2 CYP26B1 CYP4F22 RAP1GAP GOT1 CRHBP SMIM17 TMC1 ADAMTS10 PEG10 B3GALT5 LUZP2 TMEM191C SLC6A3 OPN3 ANK1 RTL1 GLP1R TMEFF2
RHBDL1 ADORA2B TMEM47 NAP1L2 EPB41L3 C14orf39 LMX1A CREG2 PPP1R13B HBEGF VWC2L KIAA1958 FAR2 CD83 LBH SPINT2 VANGL1 PGM2L1 KRT19 NPTX2 SLC13A5 CMPK2 RASGRF2 PNCK CACNB2
LRBA PCDH10 CACNA2D2 AMT OMG WNT4 SLC25A18 KCNJ16 PCSK1 KIF17 PGR ADRB3 TNFRSF8 DBH ARHGEF15 GPRASP1 ALS2CL CHRNA3 RETREG1 ASIC4 STPG2 LRAT S100PBP FSTL5 EPB41L4A
RIMS4 LRRTM4 GNG4 CCDC160 SPINK7 GIPC2 ADCY8 CFAP54 GPR61 AQP4 HSPA4L BHLHE41 SNTB1 ARHGDIG RASEF TMCC3 CFAP46 MBP PAX8 LRRC3B SDR42E2 NXPH4 SCG2 CFAP100 HOXB3
CPE NEK7 TMEM132D ZIC3 HHIPL1 KCNC4 HCRTR1 RIT2 PPARGC1B RAPGEF3 IGSF5 DRC2 GRM7 KCNJ10 CACNA1A ZDBF2 BHLHE23 SPOCK2 HUS1 DSCAM MYO6 TAFA4 PLAAT1 NHLH1 TFAP2A
DUSP22 S100B TFAP2B ZDHHC21 ETV4 LTK CRABP2 AS3MT PGM5 IL33 AKAP5 TMEM130 CDA ADH7 ZCCHC12 SHC2 FUCA2 CLYBL DYNLL2 MAML3 GHSR ARHGAP26 PKP2 B4GAT1 MMAB
SRD5A2 ADRA1D PCDH7 CDH7 ANO5 TECR HIPK4 NACC2 COL27A1 AIFM3 RLN3 DNAJC6 POU2F2 FAM161A SPATS2L RFX4 CFTR IRX4 SLC6A1 NKX1-2 DZIP1 VPS13C TOM1 NCAM2 LRIG1
CHODL KCNC3 NECAB2 MYCBPAP RGS10 NKX2-4 GREB1L PSAPL1 GRM3 OPRL1 TPH2 ALDH5A1 ASB16 TUNAR PGP ZPBP TMEM271 STRIP2 PRKG2 SAMD7 ELAVL2 VSTM2L ACHE VSX2 GABBR1
CNTN1 POU6F2 DNAH12 RIMS2 KCNA6 TPPP3 AGBL4 GPX3 GCH1 PITPNM3 RNF227 TMEM26 INPP5F FNDC1 PNPLA6 SLC17A6 RAB27A DTD1 NPVF ATP1A3 SNX25 FBXO34 ESRRG PPARGC1A VWA5B1
NAP1L5 ME1 SHOX2 LPO ABCB10 NDST4 CNTFR EBF2 RPS6KA6 DGKK SLC8A3 STXBP6 GABBR2 SIM1 CISD3 PBX3 EN2 PMFBP1 ARAF HOXB5 RAB3C FHL1 ATP8B3 VAV3 TWIST2
DBX1 ADGRG2 NAP1L3 LAMP5 DIRAS1 NKX1-1 VGLL3 DSC2 LBX1 DERL1 CGN TMC4 SGCZ OBSCN GPR135 ITPR2 IGSF21 FHAD1 ANKRD29 DUSP9 PLD6 LINGO2 LURAP1L PPM1H GALNTL6
ABTB3 ENHO KCNA2 CA2 SEC14L2 SDC2 C1QL1 ZBTB8B RASD2 BRINP1 EEA1 CASZ1 SHISAL2B SYNGR1 CPEB1 CDKL2 SPAG1 KRT26 KCND2 CITED4 ZWINT TRIM26 ZNF618 SNED1 PIP5KL1
LDOC1 USP13 ADRA2A UNCX WNT9B HDAC11 SLC5A3 LHFPL4 ZBTB46 ZFHX3 RAB27B NPNT DBNDD2 LRRTM3 SHROOM2 PI15 EEF1A2 EPHA10 VSTM2A DPP6 GSX1 NR5A1 KCNS2 TSHZ2 ELFN1
ATP1B1 MAOA ADCYAP1 PHKA1 SLC5A1 STX3 MBOAT7 PLCB4 ARHGAP36 PGLYRP1 RRAGB RBMS1 FGF9 SERPINI1 ERICH3 BCAM KIAA2012 CACNG3 BTBD17 RCAN3 TCEAL3 EBF1 GARNL3 MARVELD2 IFITM10
REV3L LAMA3 KCNT1 INSYN2B PTPN5 BCAS1 CBLN1 SYT3 NAPB DNAH2 CFAP69 BBS9 LHX1 TMEM117 GFRA2 GRIK1 OLIG1 KLHDC8A ZIC1 RASSF9 SFMBT2 HCRTR2 SUSD2 DPF3 FNDC5
RELL2 OXCT2 TLL1 HPCA HTR7 MDGA2 CHGA BARHL2 SLC6A16 KIF19 VAPB PPIP5K1 HOXA4 NTM AMPD3 VSTM5 SPOCK3 GABRG1 EN1 ZNF521 PRUNE2 INA NUDT12 CLCN5 SOCS1
FOXB1 TTC6 DRC9 ITIH3 HES5 GUCY2C PRR5 ICA1L ABCA4 PRLHR LRRCC1 RASA4 SLC18A2 TENT5A FAM216B SSH3 HTR1B BAALC CMTM5 LSM11 VSIG10L CDH24 FAM217B NHLH2 STXBP5L
MROH1 FOXA2 SP5 PCDH15 HEBP2 INPP5J LRTM2 SLC5A6 MAG ATE1 NANOS1 HTR5A RASGRF1 COX6B2 EFNA5 KCNN3 CD55 LINGO3 GRIA4 GNG12 APBA1 SLC14A1 SORCS3 GSG1L PLCZ1
SIRT3 ATP2B3 GPR139 PCDH11X AKAP6 SLC6A9 UFSP1 ATOH7 CNP TRPM2 LIMK2 KCNK9 ESRRB PTPRU GCK CBLN2 CAPN1 ACADM PREPL PIGQ L3MBTL1 NGFR ALOX12B ZNF853 TMEM163
GJD2 PAX5 SYNGR3 ZNF641 GPR101 SLC35G2 CIT RNF14 PHYH TMEM141 BEND7 TSPAN7 TINAGL1 PANX2 OTX2 EPM2AIP1 SOX14 KRTAP17-1 COPRS NHSL2 SLC7A10 ZDHHC22 PLXDC2 RGS9 MXRA7
SUSD4 SCN3A HS3ST5 NHS TMX4 GREM2 ZDHHC1 ACER3 DACH1 KCNA4 SCN2B GPR158 QPCT EPB41L2 MAB21L1 STAT5B PARVA NR0B1 TEKT4 PAX2 NKX6-1 LHX5 RNASE6 NRN1 ST8SIA6
LYPD1 PLCXD1 IL20RA SLC9A6 LOC728743 VWC2 NALF1 CASD1 WNT3 FOXB2 PRLR MEIS1 ST3GAL6 PNMA8B C1QTNF4 DMC1 OPTN VWA1 MINDY2 MGAT3 CNTN5 PDE1B UNC5C MINAR1 KCTD16
KCNK4 ANGPTL4 FAM131C NEK10 FOXA1 CFAP90 NCK1 CALCA PAQR7 UMAD1 PLCH1 GAL3ST1 PDGFA CNTN6 TEX47 SCX PCSK1N CACNA1G RASSF4 DCBLD2 GPR153 FNBP1 OOEP SEMA4A PLEKHB1
OLFM1 PDZRN4 KIAA0319 SYT12 SLC38A5 HSDL2 PTCHD1 ONECUT1 POU4F2 NELL1 KCNMB2 IDE FGF1 SYN2 GBX2 FADS6 OTOP3 KIF12 SLC24A3 RHOQ HMX2 STEAP2 PAMR1 PLCXD3 SUSD5
SHISAL1 EPS15 UBE3A ADAMTS15 TCF24 KCNAB2 SLC2A3 IGSF9B IKBIP NRSN1 SLC2A6 DLK2 TBC1D4 SELENOV MID2 DBX2 PLK5 COL2A1 SORCS2 SYT17 SLC6A5 VSNL1 EPX CCDC85A CKMT1B
CD164L2 XXYLT1 EHBP1L1 NYAP2 SHISA8 COL9A2 KCNG4 LIN7B ABCB9 OTP SULF1 TLX3 GALNT13 CEP126 ROBO3 RYR2 GLRA1 ATP13A4 CPQ TRAM1L1 SLC22A8 PDE1C FUOM ZNF395 SIX6
C2CD4C DISP2 SLC4A10 PNMA3 CALB2 PTCHD4 GCGR MCC GLCE NKAIN4 SLC1A6 PCSK9 LIN28A ATP1B2 SHANK1 B3GAT2 ARHGAP24 LCAT SMIM32 PVALB RGS3 SLC4A3 C6orf136 SPSB4 CDH9
ABAT POU4F1 GDPD2 ADRA1B MEDAG GALNT16 RIMS3 AGT SLC27A2 ARHGEF16 PRDM13 ABLIM2 SNCB GRM1 DMRTB1 MAL2 NEFL GLRA2 FAM222A NDRG2 SEMA6A VWA5B2 FIBCD1 NEFM PAK3
MAP3K5 NCOA7 ENDOD1 CADPS2 CELF6 TMEM25 APPL2 PADI2 SYT9 CDK5R2 EPHA8 NEFH CBLN4 RORA EBF4 RSPH4A MAP3K19 RGS8 FZD10 CPEB2 PLXDC1 IRX3 MSI2 ITGA7 BMPER
NIPAL3 SLC4A4 OSBPL5 EMILIN3 PPP1R1C ANKRD34B LIN7A CEACAM16 CDH23 COL25A1 PRKCQ TRIM66 PYGB BCL7C TMX2 OPRD1 PDGFB FGFR3 ETNK2 SYTL2 PGAP4 SLC7A3 CCDC190 SPECC1 MEGF11
FRS3 FAM149A ENDOG COL5A3 PLEKHG4 NEU4 TH HOXA2 MGAT4C PLPP4 SMIM1 CHRM2 TACR3 FLYWCH2 GABRQ KCNJ5 SNAP91 UNC80 ZNF423 TRIM40 BPIFB1 FADS3 NEBL CYSTM1 EVX1
PTCH2 C19orf12 XKR6 UNC13C CRB1 LHX9 PAX7 PPP1R17 CALY MPP7 IRX2 CYB561 SRSF12 SHISA9 PLXNC1 ARHGAP22 NKX6-2 CRISP2 RESP18 LHX3 ITGA3 KCNH8 PLIN5 KCNH2 FAT2
GABRG2 SLC18A3 STAMBPL1 NTNG1 WIF1 HCN4 HCK TTYH2 C1orf216 RHPN1 DYNLT5 SDSL PHF1 MAP6 ELAPOR2 CCDC184 GRM4 PANK1 TSPYL4 TMEM151A SLC6A7 GATA3 GPRIN3 SPON1 ASTN2
NTN1 GABRB1 CDH18 ATP13A5 DOC2B SV2C IRS4 CNPY1 HJV SPEF2 FHDC1 DLK1 DNAJC27 SLC25A12 CNTNAP5 GPRASP2 SLC5A7 HCRT CALB1 TSPAN17 NPY5R GHRL DMBX1 P2RY12 TMEM176B
TMEM196 MYRIP C11orf87 USP51 CNTNAP2 TTC22 WNT10A FKRP FGF3 PAPPA JPH2 FBXO9 MYRF PACRG DACH2 PRKCB MFAP3L SLC38A3 CAMK2D RIMKLA RNF112 DMD ACSM5 HMX3 LHFPL3
TMEM91 ZBTB7C OPRK1 MAB21L2 AMIGO2 ATOH1 DRC8 SRXN1 CCL21 TAFA5 SASH1 NKX6-3 PCDH18 MYO19 ANKDD1A DCAF7 ERICH5 EDNRB SMOC1 RWDD2A PRRT4 SYT13 RAB38 KCNB2 SPARCL1
BRINP3 TEX2 THSD7B TRHDE SLITRK6 CLSTN3 BICD1 TRPC3 SLCO4C1 PDXK DGKQ VAMP1 MAGED2 CLXN CLEC12B ODF4 GAP43 GPR179 FREM3 KSR2 SFXN5 RIMS1 BEST1 AKAP12 CLDN10
ALOX15B C1QL2 ASRGL1 SLC17A8 SNCG LGI2 ME3 ID4 IGLON5 GPR52 RREB1 ATP6V1G2 CDKL1 MAPK9 MFSD6 GPR37L1 PFKP RNF207 CARMIL3 KCTD8 RAMP1 GATA2 KCNH4 SLC9A7 PMCH
TMEM126B UCMA CSPG5 TMEM252 IMPACT THSD7A FMNL1 STK33 KCNC1 PARVB RCAN2 PCLO MAP1A SLC12A5 HABP4 SESN2 ANKFN1 RASSF6 PPFIA4 ADGRA1 TTC39A TRPV3 FAM3C RAB6B SAMD10
PLD5 RGS22 PRKAR2A ENTREP1 CAMK2N2 TSPAN2 VGF CYP4X1 NALCN CPEB3 GPC5 GALT RERE SNAP25 SLC18A1 DZANK1 CELF4 CHRNA4 CNKSR3 LGR4 EPM2A RAPGEF4 DKKL1 TRANK1 TEKT5
CARTPT GAD2 CNTNAP1 AIFM2 NPW TSPOAP1 TPD52L1 COCH TRAF3 C10orf53 ZNF804B POPDC1 KIRREL2 GRIN2D NRSN2 ACAA1 SVEP1 BEND4 MFSD2A PROX1 GPR68 LZTS3 IRX6 UGT8 NGB
SORCS1 DAND5 EPB41L4B ROGDI ONECUT2 GALR1 RNF144B LY75 HTR4 KCNH6 SESN3 YWHAH MLF1 IQSEC3 KANK4 REEP5 BCAN SKOR2 SYT2 SNTG1 CHST1 CBARP DNM1 LMX1B LEF1
IGSF1 HSPA12B ASIC1 ANKRD13D TMEM132C KRT17 CATSPERG ENPP5 PDLIM3 PDYN HAGHL ZCWPW2 PPP1R26 PRR35 TTLL3 EVX2 KITLG FOXP2 MED12L POU4F3 TDRD12 SYNE4 CHD7 RGS17 GLRA3
STAC COL16A1 IGFBP5 SLC6A11 NOTUM CACNG2 TAAR5 KCNC2 ABLIM3 ACSL4 TMTC2 DUSP26 EPHB3 CLVS2 PCDH9 GPR176 EML6 INPP5A SLC39A12 CTXN2 BNC2 RNF152 FUT8 NKX2-2 C2orf80
SAMD12 LOC390937 KCNA5 LHX4 CGREF1 COL8A1 CSMD3 MAGEE1 IQSEC1 GRID2 PCDH19 PLEKHD1 SKOR1 ENO2 IRX1 CA8 TMEM132E HOXA3 SARAF PENK PIANP TCHH KNDC1 SKAP2 PLEKHH1
ABCA5 RADIL ALDOC PLEKHA7 ENPP6 AHI1 GPR17 ABCA7 RASSF5 RASSF8 TTYH1 TMEM229A ADAP1 UBFD1 TCERG1L SHISA3 LGI3 SLIT2 COBL ABHD3 CHRNB4 CDKN1A KRT222 HAP1 CHRM3
COL24A1 ZNF483 BAIAP3 PRR18 CFAP57 SCN7A BLCAP HCN2 HOXD3 CPNE7 INKA2 NXNL2 PTPN3 PLD2 PNMA5 PLD3 CPNE9 MGLL SLC41A2 CACNA1B LRP1B GRM8 C6orf118 ERN2 FRMPD2
MOBP KIFC2 CHCHD10 ZMAT4 FXYD7 LNX1 SCN9A FCRL6 TRIL MAGEL2 PAQR8 FGF19 GABRA3 DNAJC15 THY1 PRRT2 ACSBG1 LRIG3 OLFM3 SAMD5 ADAMTS16 COL26A1 SYNE1 FAM184B ZMAT1
TMEM114 VAT1L LRP2 LIMS2 KLHL1 BPNT1 NSF C3orf18 FRRS1 MUC2 DPP10 HERC3 PLA2G7 SLC24A2 KRT25 CTXND1 L3MBTL4 NECTIN4 AGGF1 SDC3 LRRC75B CRH GAD1 TIMP4 OGDH
CUBN FNDC3A SHD FAM184A GABRA1 CDH6 TEX9 CA10 PNOC ACE MAST4 PRRT3 RBMS3 PAX3 SCN1B PPP1R3E CALCR TMEM255A PALM2AKAP2 PNMA8C MICALL2 DLGAP3

Gene list: GSE94814_1_v_0_reck_mouse
wt subcortex strain mixed age p0 wild type brain vs reck vko cortex strain mixed age p0 vascular ko flex2/îx94ex1 tie2cre brain (RummaGEO, )
Study: GSE94814
Link: https://rummageo.com/term-search?q=GSE94814
